Organism: Mus musculus
Source: Enrichr library SysMyo Muscle Gene Sets
Set type: genes differentially expressed in disease samples or models against controls
Resource: http://sys-myo.rhcloud.com/

Down-regulated or lower (195):
Aamp, Adm, Ak2, Akt1s1, Alkbh7, Anxa6, Ap4s1, Aplp2, Arf5, Asb8, Atf5, Atp5f1d, Atp5f1e, Atraid, B3gnt3, Banf1, Bbln, Bcam, Bmp10, Bsg, C1qc, Calm3, Capzb, Card19, Ccdc85b,
Cdh5, Ceacam1, Ciao1, Ckm, Coa3, Commd3, Cox14, Cox7a2l, Cox8a, Cox8b, Coxfa4, Csnk2b, Ctnnb1, D8Ertd738e, Dapk3, Ddost, Decr2, Des, Dguok, Dync1li1, Dysf, Echs1, Eef1b2, Egflam, Eif1b,
Eif3k, Eif4ebp1, Eif4g1, Epb41l3, Ephb4, Eral1, Fam216a, Fis1, Fitm1, Fkbp4, Fkbp8, Fkrp, Flnc, Fmc1, Fth1, Ftsj3, Gabarap, Gas6, Gemin7, Glrx, Gm13880, Gm5393, H4c8, Haus7, Hhatl,
Hnrnpl, Hras, Hsp25-ps1, Hspb2, Id1, Ifngr2, Ipo13, Itgb1bp2, Jph2, Kcnk3, Klhl42, Klra4, Lamtor4, Laptm4a, Lsm2, Map1lc3a, MARC2, Mcee, Mgst3, Mrpl12, Mrpl20, Mrpl54, Msrb1, Mt1, Mt3,
Mustn1, Nabp2, Narf, Ncstn, Ndrg2, Ndufa3, Ndufa6, Ndufa7, Ndufb11, Ndufb7, Ndufc1, Nedd8, Nenf, Palm, Pcp4l1, Pecam1, Pef1, Pex5, Pfdn5, Pgam2, Pgls, Plekhj1, Plin2, Podn, Ppp1r35,
Ppp4r3a, Prcc, Psmb1, Psmb2, Psmb4, Psmb6, Psme1, Ptov1, Puf60, R3hdm4, Rab3a, Rabac1, Rara, Rassf3, Rbm38, Rex1bd, Rps15, Rps27l, Rps4l, Rps5, Rps9, Rraga, S100a13, Senp2, Sertad3,
Sesn3, Aig1, Sf3b5, Sirpa, Slc25a22, Slc8a1, Slmap, Smdt1, Smim12, Snd1, Snta1, Spint2, Ssr4, St3gal4, Stambp, Stard3nl, Stk25, STRA13, Taf12, Ticam1, Timm13, Tinagl1, Tle5, Tm2d3, Tnfrsf12a,
Tnni3, Tpgs1, Ttc5, Twsg1, Ube2m, Ubxn1, Uqcc3, Uqcr10, Uqcrc1, Uqcrh, Usp21, Vamp8, Wdr1, Wdr83os, Xpa, Yif1b, Ywhag, Zfp574, Zhx2, Znhit2

Gene set: MGS1264 Murine heart age12wk v age3wk GSE50399
Study: GSE50399
